# CPC009 PC3 6H-lovastatin-10.0

Organism: Homo sapiens
Source: Enrichr library LINCS L1000 Chem Pert
Set type: genes differentially expressed after treatment with a drug or compound
Resource: https://clue.io/

Up-regulated or higher (7):
ANK1 CTSE HEMK1 KAT8 KCNQ2 MAPKBP1 PHGDH

Down-regulated or lower (5):
- ZSCAN2 (zinc finger and SCAN domain containing 2)
- SLC38A6 (solute carrier family 38 member 6)
- BEND5 (BEN domain containing 5)
- GULP1 (GULP PTB domain containing engulfment adaptor 1)
- PPIG (peptidylprolyl isomerase G)
